# LJP005 SKBR3 24H-foretinib-10

Organism: Homo sapiens
Source: Enrichr library LINCS L1000 Chem Pert
Set type: genes differentially expressed after treatment with a drug or compound
Resource: https://clue.io/

Up-regulated or higher (69):
- ACKR3 (atypical chemokine receptor 3)
- ADM (adrenomedullin)
- ANXA6 (annexin A6)
- BCL6 (BCL6 transcription repressor)
- BTG1 (BTG anti-proliferation factor 1)
- C2CD2 (C2 calcium dependent domain containing 2)
- CBR3 (carbonyl reductase 3)
- CD46 (CD46 molecule)
- CDKN1C (cyclin dependent kinase inhibitor 1C)
- CEACAM7 (CEA cell adhesion molecule 7)
- CLMN (calmin)
- CTSL (cathepsin L)
- DENND1B (DENN domain containing 1B)
- EGF (epidermal growth factor)
- ESR1 (estrogen receptor 1)
- FAM13A (family with sequence similarity 13 member A)
- FTH1 (ferritin heavy chain 1)
- FXYD3 (FXYD domain containing ion transport regulator 3)
- GATA3 (GATA binding protein 3)
- GSTM3 (glutathione S-transferase mu 3)
- HILPDA (hypoxia inducible lipid droplet associated)
- HMOX1 (heme oxygenase 1)
- HSPA2 (heat shock protein family A (Hsp70) member 2)
- HSPA6 (heat shock protein family A (Hsp70) member 6)
- IFITM1 (interferon induced transmembrane protein 1)
- ISG15 (ISG15 ubiquitin like modifier)
- KDM3A (lysine demethylase 3A)
- KRCC1 (lysine rich coiled-coil 1)
- LEFTY1 (left-right determination factor 1)
- LGALS3 (galectin 3)
- LRRFIP1 (LRR binding FLII interacting protein 1)
- MAN2B1 (mannosidase alpha class 2B member 1)
- MB (myoglobin)
- MBNL2 (muscleblind like splicing regulator 2)
- MME (membrane metalloendopeptidase)
- MT1F (metallothionein 1F)
- MT1G (metallothionein 1G)
- MVP (major vault protein)
- NBPF10 (NBPF member 10)
- NBR1 (NBR1 autophagy cargo receptor)
- NDRG1 (N-myc downstream regulated 1)
- NEAT1 (nuclear paraspeckle assembly transcript 1)
- NEDD4L (NEDD4 like E3 ubiquitin protein ligase)
- NOTCH2NLA (notch 2 N-terminal like A)
- NUPR1 (nuclear protein 1, transcriptional regulator)
- OPTN (optineurin)
- PCCA (propionyl-CoA carboxylase subunit alpha)
- PHGDH (phosphoglycerate dehydrogenase)
- PIK3CA (phosphatidylinositol-4,5-bisphosphate 3-kinase catalytic subunit alpha)
- PLCB4 (phospholipase C beta 4)
- PLPP3 (phospholipid phosphatase 3)
- PROM1 (prominin 1)
- PRRC2C (proline rich coiled-coil 2C)
- PSMB8 (proteasome 20S subunit beta 8)
- PSMB9 (proteasome 20S subunit beta 9)
- QPRT (quinolinate phosphoribosyltransferase)
- RCN1 (reticulocalbin 1)
- RPL31 (ribosomal protein L31)
- RRAGD (Ras related GTP binding D)
- SAT1 (spermidine/spermine N1-acetyltransferase 1)
- SH3BP5 (SH3 domain binding protein 5)
- SH3YL1 (SH3 and SYLF domain containing 1)
- SQSTM1 (sequestosome 1)
- ST6GALNAC2 (ST6 N-acetylgalactosaminide alpha-2,6-sialyltransferase 2)
- STC2 (stanniocalcin 2)
- TNFAIP2 (TNF alpha induced protein 2)
- TRAF5 (TNF receptor associated factor 5)
- VEGFA (vascular endothelial growth factor A)
- WIPI1 (WD repeat domain, phosphoinositide interacting 1)

Down-regulated or lower (102):
ABCA8, ADH1B, AEBP1, AKR1B10, ATF3, BIRC5, C7, CA2, CCL19, CCL2, CCN2, CCNA2, CCND2, CCNF, CDC20, CDC42, CDK1, CFH, CORO1A, CPA3, CRLF1, CYBA, DCK, DHRS2, EIF5A,
FABP4, FABP5, FEN1, FHL2, FOSB, GAL, GPX3, H2AX, H2AZ2, HACD3, HOPX, HP, HPGD, HSPA8, IFRD2, IGHD, IGHM, IGKV1-5, IGKV3-20, IGL, IGLJ3, IGLL1, IGLV2-23, IGLV3-19, JCHAIN,
JPT1, KLF2, KLK6, KRT14, LAMP5, LBR, LYZ, MALL, MCL1, MCM4, MELK, MYBL2, MYCBP, NBL1, NDN, NMU, NR2F1, NUSAP1, PCLAF, PFN1, PNP, PPIC, PRKACB, PRKCD, RBM3,
RBP1, RBP4, RCAN2, RHOB, RPS11, RRM2, S100A2, SERPINE1, SFN, SLC10A3, SMC4, SRRM1, STMN1, SUV39H1, TAX1BP3, TES, TMPO, TPSAB1, TPSB2, TRMT5, TSPAN8, TUBA4A, TUBB, TUBB3, TUBB4B,
TYMS, ZWINT
